# Sulindac-132 mg/kg in Corn Oil-Rat-Heart-3d

Organism: Rattus norvegicus
Source: Enrichr library DrugMatrix
Set type: genes differentially expressed in rat or human cells and tissues after a compound
Resource: https://ntp.niehs.nih.gov/drugmatrix/

Up-regulated or higher (334):
Abcb6, Abcc1, Abra, Acadl, Acat1, Acss2, Acta2, Adam15, Adamts1, Afg3l2, Ak3, Alas2, Alox15, Alox5ap, Alpk3, Ankmy2, Anp32a, Anp32e, Anxa1, Anxa5, Ap2m1, Apoe, Arl6ip5, Arl8b, Armcx3,
Atf3, Atp1b1, Atp2b1, Atp5f1a, Atp6ap2, B3galnt1, Bcr, Bfar, Btf3, Btg2, Bud31, Bzw2, C17h6orf62-ps1, C1qa, C1qb, C1qc, C1s, C2, Casq2, Cavin2, Cavin3, Ccl2, Ccl6, Ccn3, Cd14,
Cd36, Cd53, Cd63, Cdh13, Cdk19, Cdkn1a, Cdo1, Cebpd, Cfl1, Cggbp1, Ciao2b, Cidea, Clic2, Clic4, Clic5, Clu, Cnot8, Cnp, Col4a1, Cops6, Cp, Cpd, Cpne8, Cpt2, Cryab,
Csrp1, Csrp3, Cstb, Ctsd, Ctss, Ctsz, Cx3cl1, Cxcl1, Cxcl10, Cxcl16, Cxcl9, Dcn, Ddx24, Ddx27, Depp1, Dkk3, Dusp5, Ece1, Ednra, Eef1b2, Egr1, Eif3g, Emc10, Emc3, Enc1,
Enpep, Enpp3, Esam, Esd, Ezr, Fabp4, Fam162a, Fez2, Fgl2, Fhl1, Fitm2, Fos, G3bp2, Gbp2, Gda, Gfpt2, Gja1, Glul, Gmfg, Gnao1, Gpc1, Gpihbp1, Gpnmb, Gstp1, Hck,
Helz2, Herpud1, Hip1, Hipk2, Hltf, Hmgn3, Hmox1, Hnrnpa1, Hnrnpm, Hp, Hspa8, Hspb7, Hspb8, Htra3, Icam1, Ifit2, Ifit3, Ifngr1, Ifrd1, Igfbp6, Immt, Inha, Inpp5a, Irak2, Irf1,
Irf2bpl, Irf7, Irf9, Itgb1, Itm2c, Ivns1abp, Jun, Junb, Kcna2, Kcnk3, Klf4, Klf6, Klf9, Klhl41, Pnp, Lamp2, Lcn2, Ldb3, Ldha, Ldhal1, Lgals3, Lgals3bp, Litaf, Lmod2, LOC100910973,
LOC120101643, LOC498277, Lrg1, Lrp1, Lyve1, Lyz2, Mau2, Mgp, Mgst1, Mif, Mrfap1, Mtmr6, Mylk3, Npm1, Nptn, Nqo1, Nr0b2, Nudt4, Oas1k, Oasl, Olig1, Osgin1, Oxr1, P4hb, Park7,
Pcbp1, Pde4dip, Pdia3, Pdk4, Pdlim3, Pdrg1, Penk, Per1, Pfdn1, Pgap6, Phospho1, Pitpnb, Plac8, Pmpca, Pnpla2, Pon2, Ppp1r12c, Ppp2cb, Prdx1, Prr13, Prr14, Psmb10, Psmb9, Psmd4, Psme2,
Psme4, Tep1, Ptgis, Rarres2, Rassf5, Rbm22, Rbm3, Rela, RGD1309362, RGD1561181, Rhoa, Rnase4, Rnasek, Rnf10, Rpl10, Rpl10a, Rpl12, Rpl23, Rpl29, Rpl39, Rps11, Rps15, Rps19, Rps3a, Rps6,
Rps8, Rpsa, Rrad, Rrp7a, Rsad2, S100a4, S100a9, Samd9, Samm50, Scn1b, Scn7a, Sec31a, Sele, Selp, Sema6b, Serf2, Serping1, Sesn1, Sfrp2, Shisa5, Sik1, Slc16a1, Slc25a4, Slc3a2, Slc7a6,
Sln, Slpi, Snw1, Sod1, Sod2, Sorbs1, Xdh, Spon1, Spp1, Spsb1, Sptbn1, Srrm2, Srsf5, Stat2, Stat3, Sult1a1, Swi5, Tagln, Tagln2, Tcp1, Tfam, Tgm2, Timm8a1, Tln2, Tmcc2,
Tmed10, Tmed7, Tmed9, Tmem252, Tnip1, Tns1, Tpm2, Tprg1l, Trim72, Tsn, Tspan3, Tubb4b, Txn1, Txnip, Tyrobp, Ubl3, Ubqln1, Ugdh, Upp1, Usp18, Vcam1, Vcan, Vim, Vmp1, Vsir,
Wars1, Wbp1l, Wbp2, Xirp1, Ybx1, Ybx3, Zfp36, Zfp36l1, Zfp36l2

Down-regulated or lower (265):
Abhd17c Acaa2 Acadm Acads Acadvl Acot13 Acsl1 Acta1 Actn2 Acy1 Adora3 Adprhl1 Agl Aifm1 Akr1b1 Akt1 Apln Apoo Araf Arhgap21 Arid2 Atp5f1c Atp5f1d Atp5mc1 Atp5mf
Atp5pb Atp5po Banf1 Bola3 Bsg C1qbp C20h6orf136 Capn15 Cav1 Ccdc141 Ccng1 Cd74 Cdv3l1 Chchd3 Chpt1 Chst10 Churc1 Cisd1 Cmbl Coa5 Col6a1 Col6a3 Cops9 Coq10a Coq3
Coq7 Cox14 Cox5a Cox7a2l Cox7b Cox8b Csde1 Cxxc5 Cyb5b Cycs Dhrs11 Dhrs7c Dlat Dmac1 Dnaaf9 Dnaja2 Dnajc15 Doc2g Dsp Dusp3 Dyrk2 Ehd2 Eif2b4 Faap24 Fahd2a
Fam111a Fbxw5 Fh Fmc1 Fth1 Fundc1 G0s2 Gfm1 Gipc2 Glod5 Golga4 Grpel1 Gypc Habp4 Hadh Hadhb Hhatl Hmga2 Hopx Hprt1 Hrc Hrg Hspa5 Hspe1 Ibsp
Idh3g Igfbp5 Inhbe Iqsec2 Itga7 Itgb1bp2 Kcnt1 Kgd4 Kiaa1191 Kmt2b Lamp1 Lamtor1 Lamtor2 Lgals1 Lias Lix1l LOC690109 Lrpprc Ltap1 Ltbp4 Luc7l2 Macrod1 Mag Man1c1 Marchf6
Mcee Mcrip2 Mdh1 Mdh2 Med1 Mfn2 Mgat3 Micos10 Miga2 Mmp15 Mpc1 Mrpl11 Mrpl17 Mrpl27 Mrpl28 Mrpl42 Mrps23 Mrps24 Mrps30 Mrps31 Mrps33 Mrps35 Mrps9 Mtch2 Mybpc3
Myh9 Nap1l4 Ndufa10l1 Ndufa3 Ndufaf3 Ndufaf8 Ndufb10 Ndufb11 Ndufb7 Ndufb8 Ndufs2 Ndufs7 Nexn Nid2 Nlgn2 Nme2 Nnt Nptxr Nrep Obscn Ola1 Pabir1 Palm2akap2 Pank4 Pcmtd2
Pcsk6 Pcsk7 Pdk1 Pdp1 Pecr Pgk1 Phldb1 Pigu Pklr Pkp2 Pla2g5 Plec Plpp7 Plxnd1 Pole4 Popdc2 Ppa1 Ppif Ppp1r18 Prph Psma2 Psma6 Psmb7 Pxmp2 Rab3a
Rangrf Rbm10 Rbpms Rbpms2 RGD1565889 Rpl6 Rtl8a S100a16 Schip1 Sdhb Sdhd Selenop Sert1 Sgcb Sh3bgr Sirt5 Slain2 Slc12a7 Slc25a3 Slc38a2 Smad5 Smyd2 Snrnp27 Sox18 Sparc
Sparcl1 Spink8 Src Sub1 Suclg1 Tacr1 Tcea3 Tfrc Thap3 Timm10 Timm21 Timm23 Tle5 Tmem126a Tmem134 Tmem14c Tmem222 Tmem38a Tmem41a Tmem65 Tmem82 Tpm1 Trak1 Trak2 Trim35
Tsc22d4 Tspan12 Ttyh3 Ube2b Ugp2 Unc119 Uqcc2 Uqcrc2 Uqcrh Vdac2 Vegfa Vegfb Vps51 Ywhah Zfx
